Experiment: HSF1 KD HUMAN GSE12762 CREEDSID GENE 2142 UP
Species: Homo sapiens
Database: ChEA3 benchmark signatures
Content: genes that go up after a single transcription factor is knocked out, knocked down or overexpressed (GEO study)

Genes (271):
TMEM132E, LCE1C, TMEM14EP, SRPX2, PLK2, MAGEA8, XAGE5, FIGNL2, CBLB, TGDS, WDR19, ARL6IP6, SCARNA17, NR4A2, GJB5, CYLD, CETN3, SNORD13P3, OR4D11, LINC00471, ABRAXAS1, NFKBIA, SNORD1A, FBXL22, LINC00917,
RHOBTB3, CXCL8, KLF3, OR7E35P, MYOF, ERRFI1, NEK7, SYDE2, SNORD101, IMPG2, CAMK2D, CCDC8, EMP1, ANKRD31, CTBS, CCDC191, RIMS4, PIN4, WDR45, CA6, RELB, SLCO1B3, PCMTD1, FBXO4, KLF4,
SPINK1, HEXA-AS1, SNORD50A, ESCO1, HLF, OR52H1, TNFAIP3, GALK2, OARD1, SOD2, CSNK1G3, DHCR7, PPP4R1L, ZNF429, GALNT16, FKBP11, RAPSN, WNT7A, CREBRF, ADPRM, COX7B, DEFB131A, S100A4, OR2M5, PDCD4,
ENO3, SLC17A5, DDR2, MSMO1, RNU4-1, DRAM1, SNORD3D, HSD17B14, NUDT8, IL6ST, SNORD43, ZBTB38, NAA38, ZNF503-AS2, LPXN, FGD6, RWDD3, ABL2, FILIP1L, TMEM14C, HIPK3, CYP3A4, GAS6-AS1, RNU5E-1, MCCD1,
PRSS23, INKA1, SCARNA10, ZC2HC1C, EZR, DYRK3, STEAP1B, NUPR1, CSGALNACT2, TUBG2, LY6G6C, TOM1L1, SCGN, RRN3P2, LIPA, UGT2B10, TGFBR1, MSL3B, SGTB, ARL13B, TMEM144, RPS27L, OR3A3, HDAC11, IDO2,
GPC6, IMPACT, SLC22A8, PTCH2, ANAPC10, OMA1, C1GALT1, SUN3, CXCL2, NEDD4L, BACH1, ANKRD20A12P, CDK6, PILRA, DPH6, MCTS1, ACAD11, CCDC112, UCHL3, OR4Q3, SETDB2, PLA2G4D, POGLUT2, KRT6B, H4C1,
HAS2, NR0B2, SLITRK1, DTWD1, SLC16A7, GTF2H5, ZNF678, TMEM87B, CARF, RIPK2, LAMP2, LINC00654, RNF11, SLFN12L, CYP2R1, TMEM209, SNORD50B, EDN2, B4GALNT4, USP27X-DT, BCL6, NOP53, MC3R, OCEL1, SNORD116-26,
IL13, TXN2, RNF103, MRPS33, FSD1L, LYPLAL1, FHIP1A, OR8I2, ANKRD49, TRAF3IP3, TMEM64, CPVL, FMO3, ZNF667-AS1, BHLHE41, SCARNA7, ATOSA, PTRHD1, SNORD59A, ZNF681, AADACL3, LMF1, TTC32, RAB18, GALNT1,
ICAM1, NMRK1, WFDC3, DOC2B, CTH, DUS4L, CNKSR3, SNORD34, LINC00328, PRXL2C, NFE2L3, OPTN, BIRC3, GABARAPL1, C5, ARL13A, RSRP1, IDI1, SLC1A7, SLC7A2, DSCR10, GRAP, CYP20A1, EXTL2, CHURC1,
RNU6ATAC, VNN1, DAND5, SNORD77, MASP1, HMMR, LGALS8-AS1, HP, AP1S3, ANKRA2, CAB39L, SCUBE2, ZNF33B, ZNF737, FAM131C, COMMD6, ADCY10P1, CDNF, TTN, SULT1A2, LURAP1L, DUSP8, ZNF680, TTTY8B, TANK,
MITD1, ETAA1, KLHL13, PRSS40A, SLCO1B7, RAD9B, CRYM, SP140, PLAU, NUP37, SNORD45C, BOD1L1, AXDND1, RSL24D1, LAMTOR3, LINC00319, RAD51B, STRADB, RPA3, RNF130, SLC38A6
